Set: ETC-206_LS 180
Species: Homo sapiens
Database: Harmonizome dataset Tahoe Therapeutics Tahoe 100M Perturbation Atlas
Description: ETC-206 perturbation in LS 180 cell line (Tahoe Therapeutics)
Set type: drug perturbation
Association: gene-drug perturbation associations by differential expression of gene following drug perturbation
Measurement: gene expression by RNA-seq

Increased expression (100):
- SLC12A2 (solute carrier family 12 member 2)
- FAT1 (FAT atypical cadherin 1)
- ENO1 (enolase 1)
- LDHA (lactate dehydrogenase A)
- FTH1 (ferritin heavy chain 1)
- HSP90AB1 (heat shock protein 90 alpha family class B member 1)
- EEF2 (eukaryotic translation elongation factor 2)
- HSP90AA1 (heat shock protein 90 alpha family class A member 1)
- POTEF (POTE ankyrin domain family member F)
- MUC6 (mucin 6, oligomeric mucus/gel-forming (gene/pseudogene))
- LOC102724023 (glutamine amidotransferase class 1 domain containing 3B)
- RPL3 (ribosomal protein L3)
- DSPP (dentin sialophosphoprotein)
- HSPA8 (heat shock protein family A (Hsp70) member 8)
- TXNIP (thioredoxin interacting protein)
- ACTG1 (actin gamma 1)
- PABPC1 (poly(A) binding protein cytoplasmic 1)
- SOX9 (SRY-box transcription factor 9)
- LMO7 (LIM domain 7)
- BNIP3 (BCL2 interacting protein 3)
- PCBP2 (poly(rC) binding protein 2)
- AFF1 (ALF transcription elongation factor 1)
- NFAT5 (nuclear factor of activated T cells 5)
- PKM (pyruvate kinase M1/2)
- EIF4G2 (eukaryotic translation initiation factor 4 gamma 2)
- TGFBR3 (transforming growth factor beta receptor 3)
- PDZD8 (PDZ domain containing 8)
- MYL6 (myosin light chain 6)
- LGR4 (leucine rich repeat containing G protein-coupled receptor 4)
- RPL4 (ribosomal protein L4)
- EIF4A1 (eukaryotic translation initiation factor 4A1)
- EIF4B (eukaryotic translation initiation factor 4B)
- PPP1R15A (protein phosphatase 1 regulatory subunit 15A)
- HNRNPA1 (heterogeneous nuclear ribonucleoprotein A1)
- IFIT2 (interferon induced protein with tetratricopeptide repeats 2)
- B2M (beta-2-microglobulin)
- GAREM1 (GRB2 associated regulator of MAPK1 subtype 1)
- RPS12 (ribosomal protein S12)
- MUC13 (mucin 13, cell surface associated)
- KRT8 (keratin 8)
- NPM1 (nucleophosmin 1)
- PELI1 (pellino E3 ubiquitin protein ligase 1)
- TSC22D1 (TSC22 domain family member 1)
- EZR (ezrin)
- APP (amyloid beta precursor protein)
- PTMA (prothymosin alpha)
- APLP2 (amyloid beta precursor like protein 2)
- USP6NL (USP6 N-terminal like)
- CLCN3 (Cl-/H+ antiporter 3)
- CTNNB1 (catenin beta 1)
- EEF1A1 (eukaryotic translation elongation factor 1 alpha 1)
- CRIM1 (cysteine rich transmembrane BMP regulator 1)
- SPTBN1 (spectrin beta, non-erythrocytic 1)
- FOS (Fos proto-oncogene, AP-1 transcription factor subunit)
- RPS2 (ribosomal protein S2)
- VEGFA (vascular endothelial growth factor A)
- TPM3 (tropomyosin 3)
- UBE2H (ubiquitin conjugating enzyme E2 H)
- EREG (epiregulin)
- YBX1 (Y-box binding protein 1)
- KTN1 (kinectin 1)
- HIVEP2 (HIVEP zinc finger 2)
- RPS3 (ribosomal protein S3)
- PPP3CA (protein phosphatase 3 catalytic subunit alpha)
- FTL (ferritin light chain)
- ZFP36L2 (ZFP36 like 2 zinc finger CCCH-type)
- MCL1 (MCL1 apoptosis regulator, BCL2 family member)
- EIF1 (eukaryotic translation initiation factor 1)
- MED13 (mediator complex subunit 13)
- ATP2B1 (ATPase plasma membrane Ca2+ transporting 1)
- PLS1 (plastin 1)
- WNK1 (WNK lysine deficient protein kinase 1)
- ARHGAP42 (Rho GTPase activating protein 42)
- SCARB2 (scavenger receptor class B member 2)
- TIPARP (TCDD inducible poly(ADP-ribose) polymerase)
- RPS4X (ribosomal protein S4 X-linked)
- KIF5B (kinesin family member 5B)
- SLC2A1 (solute carrier family 2 member 1)
- DNAJC5 (DnaJ heat shock protein family (Hsp40) member C5)
- ZC3HAV1 (zinc finger CCCH-type containing, antiviral 1)
- MT2A (metallothionein 2A)
- RIGI (RNA sensor RIG-I)
- AKAP13 (A-kinase anchoring protein 13)
- CRY1 (cryptochrome circadian regulator 1)
- CALM1 (calmodulin 1)
- UNC13B (unc-13 homolog B)
- DUSP4 (dual specificity phosphatase 4)
- TGFBR2 (transforming growth factor beta receptor 2)
- IFIT3 (interferon induced protein with tetratricopeptide repeats 3)
- GDA (guanine deaminase)
- TOP2B (DNA topoisomerase II beta)
- PMAIP1 (phorbol-12-myristate-13-acetate-induced protein 1)
- ABHD2 (abhydrolase domain containing 2, acylglycerol lipase)
- RHPN2 (rhophilin Rho GTPase binding protein 2)
- P4HA1 (prolyl 4-hydroxylase subunit alpha 1)
- SFTPA2 (surfactant protein A2)
- TMBIM6 (transmembrane BAX inhibitor motif containing 6)
- PHLDA1 (pleckstrin homology like domain family A member 1)
- LGALS3 (galectin 3)
- WHRN (whirlin)

Decreased expression (100):
NPSR1 HSPA5 HSP90B1 CD55 VCL AGAP1 NALF1 TPT1 GRIN2B FLNB GREB1L SLC35F3 ONECUT3 GMDS GPHN ANTXR2 TMSB10 PRELID2 NDRG1 DENND1A BCAT1 AGR2 GBE1 ANXA2 SLC7A11
SBF2 LAMA4 FHIT TAS2R14 DLGAP1 NCOR1 MAML2 TBC1D22A IMMP2L IER3 RPS24 PDE4D APBB2 TRIO EHBP1 SMYD3 PATJ GOLGA4 DIAPH2 GFPT1 RPS6 RAP1B ACTN4 LPP MBD5
FUT8 BACE2 AP3B1 ANKRD10 RAB1A RIN2 DCBLD2 SLCO1B3-SLCO1B7 PTPRK RAD51B DLG1 CCND1 SEC31A FERMT1 CCSER1 ESYT2 FNDC3B PTPRB MGAT5 BCKDHB ZCCHC7 RRBP1 H1-0 FRMD5 BTBD9
EXOC4 ARHGAP6 BAZ2B ALCAM CANX AP2B1 POF1B PITPNC1 NFIA GCC2 SETD5 IARS1 PHLDB2 PALLD ZFAND3 NBEAL1 PSD3 TTC3 HMGA1 MAP4 RPL35A RBM39 RNF217 PNISR NSD2
